Gene set: Rosiglitazone_SW 1088
Species: Homo sapiens
Database: Harmonizome dataset Tahoe Therapeutics Tahoe 100M Perturbation Atlas
Description: Rosiglitazone perturbation in SW 1088 cell line (Tahoe Therapeutics)
Set type: drug perturbation
Association: gene-drug perturbation associations by differential expression of gene following drug perturbation
Measurement: gene expression by RNA-seq

Increased expression (100):
CXCL8, FNDC3B, MSN, ATP13A3, PDE4D, IL6, LRRFIP1, KDM6A, FNDC3A, RNF145, TRIO, CYLD, POLR2A, KAZN, NBAS, NAMPT, NAV2, ROBO2, EEF2, HSP90AB1, CHD1, KLF7, JARID2, MGAT5, EGFR,
DSCAM, AFDN, FLNB, NKTR, MAML2, SNX13, CCNL1, KDM4C, P4HB, ITGA6, RNF213, GOLGA4, EFNA5, TENT2, RBM26, EZR, LIMA1, PTPN12, LSAMP, LUC7L3, MICU1, NPM1, ZFP36L1, RB1CC1, LRCH1,
ARRDC3, DENND4C, SEC24B, UBE2D3, NFKBIZ, NKD1, MAN1A2, MBOAT2, ADAMTS6, TNFAIP3, ADAM17, METTL15, PDE8A, TPM3, ZCCHC7, GLS2, DYNC1LI2, PDIA6, SRPK2, PPP2R2A, SPNS1, ARHGAP24, TNPO3, HSPD1, RBPJ,
PDK3, ATP1A4, HYOU1, UBXN4, DNAJB14, DCBLD2, BIRC3, ESYT2, RNF216, SPPL3, STAT3, PNISR, SEC13, SETX, ZMYND8, MMP12, ITCH, ZMYM2, TRPM7, RBM33, EIF3H, PTK2, RUNX1, THOC2, CEP350

Decreased expression (100):
GAPDH, MT2A, TMSB10, HLA-B, TGFBI, HSPA5, COL6A3, VIM, LOXL2, IGFBP3, COL1A1, LOC112694756, PTMA, FN1, HLA-C, SDC4, COL1A2, COL6A2, SERPINE2, LOX, PRSS23, HLA-A, HSP90B1, HDLBP, CD44,
COL6A1, S100A10, ELL2, B2M, ABL2, SERPINE1, P4HA2, SCD, AKAP9, VCL, LMAN1, EIF1, VDAC1, ACTG1, SEC24D, CAVIN1, CALU, ANXA2, RPL28, BSG, GNAS, LDHA, HMGB1, CAV1, FTL,
ITGB1, NAV1, FUS, AHNAK, SPARC, GNB1, CLIC4, P4HA1, TUBB, MYOF, RPS23, RPL34, ARF1, ERC2, AFF4, HM13, CCNI, MT1X, FTH1, MAP1B, NDRG1, S100A9, ERO1A, MARCKS, UBC,
THY1, DKK3, ZSWIM6, LGALS1, DPYD, DDX17, KLHDC10, SRP54, EMP1, ASPH, ZNF217, TAS2R14, TPM4, OGA, GFPT1, POTEF, ITGA5, PLOD2, PMM2, PSD3, TPT1, ITGA3, RBM39, GLIS3, SLC39A14
